Imipramine
Homo sapiens, Enrichr library LINCS L1000 Chem Pert Consensus Sigs

Set type: genes differentially expressed after treatment with a drug or compound
Resource: https://maayanlab.cloud/sigcom-lincs/#/Download

Up-regulated or higher (240):
ERG28, TSC22D3, TNC, NPC1, CHST2, MICAL2, MYC, MRPL12, FTH1, ITPR3, BIRC5, PANK3, CLTA, PHF10, SREBF2, PRSS1, ALOX5, MMP11, MSMO1, DDIT3, CLCN6, SREBF1, PHC2, FADS2, FDPS,
PLAT, TTC3, DDR2, DHCR24, ZCCHC14, MET, PEPD, CTSA, SLC29A2, COL9A3, POU2AF1, FADS1, TNS3, WIPF1, PDGFC, NNT, TBL1X, LRBA, NVL, XBP1, SLC16A6, POLD2, SQLE, TMT1A, FASN,
PDZRN3, ECHDC1, ARL4C, MEIS1, KCNN2, SLC38A1, NPTX1, EPHB2, PLEC, MICALL1, PROM1, PLAU, SOBP, NRP1, SLCO4A1, CDC20, CDK4, CTSL, CHMP6, PXN, ST18, TGFB1, FARSA, TGFBI, CDC25B,
NFKBIE, PHGDH, MAF, GNE, TRIB3, SLC20A1, DVL1, PER3, WIPI1, NT5E, FN1, FXYD5, PHYH, HPCAL1, COL6A2, UAP1L1, ARHGEF2, MLST8, YIF1A, KLF11, MOK, SLC25A14, BHLHE40, COL6A1, PDE4DIP,
ACOT9, G0S2, NRGN, CHAC1, FDFT1, CD44, GALE, SHISAL1, SMYD3, HLA-DPA1, CXCL9, NFKBIB, AKR7A2, FGL2, PAN2, SPTAN1, TBC1D16, PEX10, C2, TBL2, ANKRD10, PCYT2, TSC2, SLC3A1, KCNMA1,
VCAM1, CD79A, RIPK4, HMGB2, HMGCR, SLC37A4, GPSM2, SVIL, PTTG1, DDIT4, IDI1, AMIGO2, SH3TC1, PTP4A3, LPIN1, DHCR7, PRSS3, GLS, PDXK, CYP51A1, INSIG1, MAD1L1, MVD, TACC3, NEU1,
UBR4, DOCK9, SLC2A6, UBE2C, ESPL1, SNAP25, RAD9A, CTNS, MCM2, AURKB, FAM50A, ESYT1, ACSL3, TPD52L2, HMGA1, CHI3L1, GNAS, ASNS, CLGN, HSD17B7, ZMIZ1, TMEM158, S100A2, LRRC17, LEF1,
PHLDA1, SFRP1, PLXND1, SMAD1, CDCP1, JCHAIN, TPP1, SCD, LDLR, LSS, SQSTM1, PLA2G15, FAP, SHMT2, CD70, PKM, CTSK, NSDHL, LRIG1, KDELR3, NEMP1, PSRC1, EHMT2, GNPDA1, TPSB2,
RRBP1, RACGAP1, TMEM231, HMGCS1, INHBA, SRD5A1, TPSAB1, LOXL2, RRAGD, NUPR1, MDC1, AMDHD2, IFT122, DENND4B, CDKN3, CD40, SMC4, CBS, ACO1, QPRT, TPCN1, HERPUD1, GREM1, PFKL, SC5D,
TPPP3, NPC2, SCG5, GADD45A, DDX56, GTF2IRD1, ACVR1, MGLL, RNF167, LDOC1, WT1, DNAJA3, AP5Z1, SLC43A1, TIMP3

Down-regulated or lower (247):
TENT5A, NUDT9, PTHLH, CLDN8, TPD52L1, TARBP1, ISCA1, ELL2, MX1, OAS2, LGALS3BP, PON2, SELENOP, PEX11A, AKIRIN1, CRYAB, KLK11, CXADR, AZIN1, ALOX5AP, SCNN1A, TRIM22, SESN1, TGFBR3, NKG7,
SLC6A14, GJA1, GSTP1, SLC39A6, RGS2, ENDOD1, TOB1, GLIPR1, BCAT1, TTF1, TESC, FERMT1, LAPTM5, SLC1A1, THBD, SERPINB9, IFI27, MLLT11, TIGAR, HOPX, COQ10B, HSPB8, FHL1, NDRG1, TMSB15A,
KCNMB4, GADD45B, PCYOX1, BCL3, FGA, ZFP36, SLC6A8, LAMP3, CDO1, CXCL5, WWTR1, TCAF1, ARPP19, IL15, FABP5, FLRT3, AKR1C2, SPINK2, AOX1, PLIN3, NTRK2, ID2, PRKAA1, TF, TP63,
PLA2G2A, CPS1, ANKRD49, IFI6, HOXC6, FAM169A, MYO1B, ADM, SLC4A4, KLF10, NDNF, AKR1C1, FASTKD5, ERAP1, PLP1, MAP2K6, CRK, CCN2, PDE4B, GPM6B, SLC44A4, DKK1, TMEM14A, ATP1A2, LSM1,
FGG, CSGALNACT1, BTG1, PSTPIP2, CYB5A, SEMA6A, TARP, STOM, APOD, PAK1, AKR1C3, WIF1, RBM3, CLNS1A, CLDND1, GABARAPL1, DDA1, GNA13, CA2, PELI1, ABLIM1, PTN, E2F2, SERPINA3, ABCG2,
PCOLCE2, ABCA8, FXYD3, DDHD2, OPN3, STK17B, PLAC8, TCIM, GNLY, MTUS1, CDKN1A, IFI44, BST2, ETNK1, NELL2, TMEM100, ADRB2, MT1M, MCL1, NFKB2, ADIRF, GLUL, LRRN3, TMOD3, GPRC5A,
NOL3, IFI44L, CA4, EIF5A, NPR3, SPINK1, UBE2H, CAV2, RARRES1, PPM1A, MARCKS, AKAP12, PTPRZ1, HEATR1, CFH, ABHD17B, IFIT1, HERC6, IFITM2, MT1X, ADGRL2, RNF11, TBXA2R, RHOH, FGB,
PPBP, PARM1, S100A8, ITM2C, CSTA, BTG2, ID3, TSPAN13, RHOB, FABP4, HERC5, NEFH, CRABP2, RSAD2, SOCS2, NFKBIA, ACKR3, MAB21L1, NAT1, SYNM, FNBP1, SPP1, GOLT1B, LSM5, RASSF2,
EIF2S3, TNFAIP3, SYBU, RRAS2, IKZF1, NKX3-1, UQCRH, IFIT3, NEDD9, HBB, FILIP1L, OLFM1, MCAM, SELENOW, MT1H, MT1E, PTP4A1, IGFBP2, RDX, CYP4B1, RAB11FIP1, MSMB, F2RL1, ZMAT3, AQP3,
S100P, CLU, IFITM1, CDC42, ACTA2, HSPA1A, SELENBP1, ISG15, SAT1, MFAP3L, LANCL1, ARHGDIB, SLC30A1, BNIP3, MAOA, CSRP2, TUBB2A, CXCL8, GNAI1, IFNGR1, STK17A, SCGB2A2
